# CPC006 NCIH1694 6H-salermide-120.0

Organism: Homo sapiens
Source: Enrichr library LINCS L1000 Chem Pert
Set type: genes differentially expressed after treatment with a drug or compound
Resource: https://clue.io/

Up-regulated or higher (93):
AAK1 ADAM10 ADH5 ALDH18A1 ALMS1 ANXA11 APOC1 ARL6IP4 ASPH ASRGL1 ATAD2 ATXN2L AZGP1P1 BATF BTK C10orf95 C2CD5 C5 CAT CCND2 CD40 CDH3 CEP104 CHRDL1 CLN8
CLPX CORIN CTF1 CXCR4 DCAF10 DEXI DNTTIP2 DPF2 DSG2 DYNLT3 EDA EHD1 EI24 EIF1AX EIF4B ELF5 ENTREP3 EP400 EPB41L2 GABBR2 GAR1 GNAI3 GNB5 GRID2 GRIK1
GUF1 HDC HSPA13 HUS1 IGKC IRF1 ITGA8 ITGB2 ITGB3 JUN MAP2K3 MARS1 NAXD NOTCH1 NPEPL1 NUDT21 P4HTM POLR1HASP PRKCI PSORS1C2 REEP4 RPA1 SIGLEC8 SLC27A3 SOX11
SPICE1 SPTAN1 ST8SIA3 STX1A SYK TCF3 TRIM13 UBQLN2 WASHC3 WWC2 ZNF839 ZNF84 ZNF93 ZNHIT1 ZNRF4 ZP2 ZPBP ZRSR2

Down-regulated or lower (53):
ABCE1, ACYP2, ADA, ADRA1A, AP1M2, ARHGAP15, ARHGAP25, ARHGEF6, ATXN7L1, BCLAF1, BEX4, BTD, CACTIN, CALCRL, CD81, CEP85, CMAS, COL18A1, COLGALT2, CPOX, CREB1, DCAF6, DHRS2, DLEC1, DSP,
ELK4, FAM163A, FEV, GATA3, GNG5, HCG4, HHLA1, HLF, HLTF, HNF4A, IL1R1, ITGB4, KAZALD1, LPGAT1, MAST2, NALF2, NR3C1, NRCAM, NUDT7, NUP160, RACK1, RRP12, TIMM9, TNFRSF4, ZNF783,
ZNHIT2, ZNHIT6, ZSCAN2
